# AC-95-TK81_1uM

Organism: Homo sapiens
Source: Harmonizome dataset NIBR DRUG-seq U2OS MoA Box Gene Expression Profiles
Set type: drug perturbation
Association: gene-drug perturbation associations by differential expression of gene following drug perturbation
Measurement: gene expression by RNA-seq

Dose=1uM, Climbazole, Cyp Enzyme Inducers;Antifungal targeting CYP3A4 (Novartis, 37907)

Increased expression (1):
MYL6

Link: https://pubchem.ncbi.nlm.nih.gov/compound/37907
